CPC013 VCAP 6H-BRD-K35638681-10.0
Homo sapiens, Enrichr library LINCS L1000 Chem Pert

Set type: genes differentially expressed after treatment with a drug or compound
Resource: https://clue.io/

Up-regulated or higher (47):
- PRB1 (proline rich protein BstNI subfamily 1)
- NPRL3 (NPR3 like, GATOR1 complex subunit)
- ACTB (actin beta)
- BAIAP2 (BAR/IMD domain containing adaptor protein 2)
- BABAM2 (BRISC and BRCA1 A complex member 2)
- ZKSCAN5 (zinc finger with KRAB and SCAN domains 5)
- OLFML2B (olfactomedin like 2B)
- ADH5 (alcohol dehydrogenase 5 (class III), chi polypeptide)
- C5 (complement C5)
- ARIH1 (ariadne RBR E3 ubiquitin protein ligase 1)
- DSG2 (desmoglein 2)
- CASP6 (caspase 6)
- EIF1AX (eukaryotic translation initiation factor 1A X-linked)
- ABHD4 (abhydrolase domain containing 4, N-acyl phospholipase B)
- MNAT1 (MNAT1 component of CDK activating kinase)
- NMT1 (N-myristoyltransferase 1)
- CROCC (ciliary rootlet coiled-coil, rootletin)
- ABCA6 (ATP binding cassette subfamily A member 6)
- NAXD (NAD(P)HX dehydratase)
- ALG8 (ALG8 alpha-1,3-glucosyltransferase)
- CR2 (complement C3d receptor 2)
- GAPDH (glyceraldehyde-3-phosphate dehydrogenase)
- CTSE (cathepsin E)
- EHMT1 (euchromatic histone lysine methyltransferase 1)
- MIR9-1HG (MIR9-1 host gene)
- CELA2B (chymotrypsin like elastase 2B)
- C2orf72 (chromosome 2 open reading frame 72)
- CD84 (CD84 molecule)
- NUDT21 (nudix hydrolase 21)
- ATP5PF (ATP synthase peripheral stalk subunit F6)
- FAM184A (family with sequence similarity 184 member A)
- ABCA5 (ATP binding cassette subfamily A member 5)
- CCL5 (C-C motif chemokine ligand 5)
- FUBP1 (far upstream element binding protein 1)
- AGRN (agrin)
- COPS7A (COP9 signalosome subunit 7A)
- CACTIN (cactin, spliceosome C complex subunit)
- PGRMC1 (progesterone receptor membrane component 1)
- CPNE1 (copine 1)
- NOTCH1 (notch receptor 1)
- CCHCR1 (coiled-coil alpha-helical rod protein 1)
- AAGAB (alpha and gamma adaptin binding protein)
- DPT (dermatopontin)
- SIKE1 (suppressor of IKBKE 1)
- BATF (basic leucine zipper ATF-like transcription factor)
- C2 (complement C2)
- CASP10 (caspase 10)

Down-regulated or lower (23):
CASP1, DDX31, ABCC8, OR10J1, TNFAIP8, PRR16, COCH, KCNH6, IFNA14, EPS8, TEAD3, LMF2, IQSEC3, DLEC1, ARHGAP19, KIAA0509, NTRK2, PPP6R1, ATP8B2, CD84, MFNG, TM2D3, NPAS2
